Set: CPC006 SKMEL1 6H-mln2238-10.0
Species: Homo sapiens
Database: Enrichr library LINCS L1000 Chem Pert
Set type: genes differentially expressed after treatment with a drug or compound
Resource: https://clue.io/

Up-regulated or higher (100):
- ADCY1 (adenylate cyclase 1)
- ADD3 (adducin 3)
- ADH5 (alcohol dehydrogenase 5 (class III), chi polypeptide)
- AKAP13 (A-kinase anchoring protein 13)
- ALDOB (aldolase, fructose-bisphosphate B)
- APBA1 (amyloid beta precursor protein binding family A member 1)
- ARIH2 (ariadne RBR E3 ubiquitin protein ligase 2)
- ARL2BP (ARF like GTPase 2 binding protein)
- ARL4A (ARF like GTPase 4A)
- ASRGL1 (asparaginase and isoaspartyl peptidase 1)
- ATP2C1 (ATPase secretory pathway Ca2+ transporting 1)
- BMP10 (bone morphogenetic protein 10)
- C1orf35 (chromosome 1 open reading frame 35)
- CBLB (Cbl proto-oncogene B)
- CDHR1 (cadherin related family member 1)
- CORO1A (coronin 1A)
- CYP51A1 (cytochrome P450 family 51 subfamily A member 1)
- DICER1 (dicer 1, ribonuclease III)
- DMD (dystrophin)
- DMWD (DM1 locus, WD repeat containing)
- DVL1 (dishevelled segment polarity protein 1)
- EDA2R (ectodysplasin A2 receptor)
- ELAVL2 (ELAV like RNA binding protein 2)
- ERBIN (erbb2 interacting protein)
- ERC2 (ELKS/RAB6-interacting/CAST family member 2)
- ERLIN1 (ER lipid raft associated 1)
- FAM234B (family with sequence similarity 234 member B)
- FUT8 (fucosyltransferase 8)
- GLO1 (glyoxalase I)
- HNF4A (hepatocyte nuclear factor 4 alpha)
- HSD17B10 (hydroxysteroid 17-beta dehydrogenase 10)
- HSP90B1 (heat shock protein 90 beta family member 1)
- HSPH1 (heat shock protein family H (Hsp110) member 1)
- IDS (iduronate 2-sulfatase)
- IGHM (immunoglobulin heavy constant mu)
- LARP1 (La ribonucleoprotein 1, translational regulator)
- MELK (maternal embryonic leucine zipper kinase)
- MMP1 (matrix metallopeptidase 1)
- MVB12B (multivesicular body subunit 12B)
- NCK1 (NCK adaptor protein 1)
- NPEPL1 (aminopeptidase like 1)
- NQO2 (N-ribosyldihydronicotinamide:quinone dehydrogenase 2)
- NUDT7 (nudix hydrolase 7)
- PHGDH (phosphoglycerate dehydrogenase)
- PKLR (pyruvate kinase L/R)
- PLP1 (proteolipid protein 1)
- PLP2 (proteolipid protein 2)
- PLS3 (plastin 3)
- PLSCR2 (phospholipid scramblase 2)
- PLXDC1 (plexin domain containing 1)
- PLXNA1 (plexin A1)
- PODXL (podocalyxin like)
- POLR1HASP (POLR1H antisense, pseudogene)
- POLR3F (RNA polymerase III subunit F)
- POU3F2 (POU class 3 homeobox 2)
- PPP1R14B (protein phosphatase 1 regulatory inhibitor subunit 14B)
- PPP2R5D (protein phosphatase 2 regulatory subunit B'delta)
- PRX (periaxin)
- PTK2B (protein tyrosine kinase 2 beta)
- PTMA (prothymosin alpha)
- RBMS1 (RNA binding motif single stranded interacting protein 1)
- REEP4 (receptor accessory protein 4)
- RFPL2 (ret finger protein like 2)
- RFX1 (regulatory factor X1)
- RGS5 (regulator of G protein signaling 5)
- RIMS2 (regulating synaptic membrane exocytosis 2)
- RNASEH2A (ribonuclease H2 subunit A)
- RPA1 (replication protein A1)
- RPL18 (ribosomal protein L18)
- RPL31 (ribosomal protein L31)
- RREB1 (ras responsive element binding protein 1)
- SERPINB13 (serpin family B member 13)
- SIKE1 (suppressor of IKBKE 1)
- SLC22A1 (solute carrier family 22 member 1)
- SLC29A1 (solute carrier family 29 member 1 (Augustine blood group))
- SLC30A10 (solute carrier family 30 member 10)
- SLC38A6 (solute carrier family 38 member 6)
- SLC38A7 (solute carrier family 38 member 7)
- SNAPC3 (small nuclear RNA activating complex polypeptide 3)
- SOD2 (superoxide dismutase 2)
- SOX11 (SRY-box transcription factor 11)
- SPEN (spen family transcriptional repressor)
- SPINK2 (serine peptidase inhibitor Kazal type 2)
- SPPL2B (signal peptide peptidase like 2B)
- SQLE (squalene epoxidase)
- SRC (SRC proto-oncogene, non-receptor tyrosine kinase)
- SRPK3 (SRSF protein kinase 3)
- SSTR3 (somatostatin receptor 3)
- TAOK2 (TAO kinase 2)
- TJAP1 (tight junction associated protein 1)
- TOMM70 (translocase of outer mitochondrial membrane 70)
- USP22 (ubiquitin specific peptidase 22)
- WNT7A (Wnt family member 7A)
- WSB2 (WD repeat and SOCS box containing 2)
- ZNF839 (zinc finger protein 839)
- ZNF84 (zinc finger protein 84)
- ZNF93 (zinc finger protein 93)
- ZNRF4 (zinc and ring finger 4)
- ZP2 (zona pellucida glycoprotein 2)
- ZRSR2 (zinc finger CCCH-type, RNA binding motif and serine/arginine rich 2)

Down-regulated or lower (97):
- ABCA5 (ATP binding cassette subfamily A member 5)
- ABCB6 (ATP binding cassette subfamily B member 6 (LAN blood group))
- ABHD2 (abhydrolase domain containing 2, acylglycerol lipase)
- ABI2 (abl interactor 2)
- AGO1 (argonaute RISC component 1)
- AKR1C1 (aldo-keto reductase family 1 member C1)
- ALDH4A1 (aldehyde dehydrogenase 4 family member A1)
- AP1S1 (adaptor related protein complex 1 subunit sigma 1)
- AP1S2 (adaptor related protein complex 1 subunit sigma 2)
- ARID5B (AT-rich interaction domain 5B)
- ARL3 (ARF like GTPase 3)
- ARMCX6 (armadillo repeat containing X-linked 6)
- ARMH3 (armadillo like helical domain containing 3)
- ASGR2 (asialoglycoprotein receptor 2)
- ASMT (acetylserotonin O-methyltransferase)
- ATF5 (activating transcription factor 5)
- ATP2B1 (ATPase plasma membrane Ca2+ transporting 1)
- B4GALT7 (beta-1,4-galactosyltransferase 7)
- BAD (BCL2 associated agonist of cell death)
- BBS7 (Bardet-Biedl syndrome 7)
- BET1 (Bet1 golgi vesicular membrane trafficking protein)
- BFSP1 (beaded filament structural protein 1)
- BHMT2 (betaine--homocysteine S-methyltransferase 2)
- BLNK (B cell linker)
- BLOC1S1 (biogenesis of lysosomal organelles complex 1 subunit 1)
- BLVRA (biliverdin reductase A)
- C1RL (complement C1r subcomponent like)
- CAPN9 (calpain 9)
- CCT8L2 (chaperonin containing TCP1 subunit 8 like 2)
- CCZ1 (CCZ1 vacuolar protein trafficking and biogenesis associated)
- CD163 (CD163 molecule)
- CD24 (CD24 molecule)
- CD3E (CD3 epsilon subunit of T-cell receptor complex)
- CD55 (CD55 molecule (Cromer blood group))
- CDC14B (cell division cycle 14B)
- CDC5L (cell division cycle 5 like)
- CHN2 (chimerin 2)
- CHRNG (cholinergic receptor nicotinic gamma subunit)
- CLPP (caseinolytic mitochondrial matrix peptidase proteolytic subunit)
- COL18A1 (collagen type XVIII alpha 1 chain)
- COMT (catechol-O-methyltransferase)
- CORT (cortistatin)
- CPNE6 (copine 6)
- CRB1 (crumbs cell polarity complex component 1)
- CSNK2A1 (casein kinase 2 alpha 1)
- DCAF6 (DDB1 and CUL4 associated factor 6)
- DCAF8 (DDB1 and CUL4 associated factor 8)
- DENND3 (DENN domain containing 3)
- DNAJB1 (DnaJ heat shock protein family (Hsp40) member B1)
- DOCK9 (dedicator of cytokinesis 9)
- DSG2 (desmoglein 2)
- DUSP3 (dual specificity phosphatase 3)
- EFCAB11 (EF-hand calcium binding domain 11)
- EGFR (epidermal growth factor receptor)
- EIF1 (eukaryotic translation initiation factor 1)
- EIF1AX (eukaryotic translation initiation factor 1A X-linked)
- EIF2B3 (eukaryotic translation initiation factor 2B subunit gamma)
- EMC7 (ER membrane protein complex subunit 7)
- EPAS1 (endothelial PAS domain protein 1)
- FAM182B (family with sequence similarity 182 member B)
- FAT2 (FAT atypical cadherin 2)
- FBXO11 (F-box protein 11)
- FGA (fibrinogen alpha chain)
- FH (fumarate hydratase)
- GAPDH (glyceraldehyde-3-phosphate dehydrogenase)
- GDPD5 (glycerophosphodiester phosphodiesterase domain containing 5)
- GNAS (GNAS complex locus)
- GPI (glucose-6-phosphate isomerase)
- GPRASP3 (G protein-coupled receptor associated sorting protein family member 3)
- GZMK (granzyme K)
- HESX1 (HESX homeobox 1)
- HLA-DMA (major histocompatibility complex, class II, DM alpha)
- HLA-DOA (major histocompatibility complex, class II, DO alpha)
- HNRNPDL (heterogeneous nuclear ribonucleoprotein D like)
- KIAA0509
- KLHL22 (kelch like family member 22)
- KLHL23 (kelch like family member 23)
- LAMA2 (laminin subunit alpha 2)
- LCOR (ligand dependent nuclear receptor corepressor)
- LINC01565 (long independently transcribed non-coding RNA 1565)
- NPR2 (natriuretic peptide receptor 2)
- NPY4R (neuropeptide Y receptor Y4)
- NR1H2 (nuclear receptor subfamily 1 group H member 2)
- PCM1 (pericentriolar material 1)
- PIK3R4 (phosphoinositide-3-kinase regulatory subunit 4)
- PLPP1 (phospholipid phosphatase 1)
- PPIB (peptidylprolyl isomerase B)
- PTPRO (protein tyrosine phosphatase receptor type O)
- RADX (RPA1 related single stranded DNA binding protein, X-linked)
- RECK (reversion inducing cysteine rich protein with kazal motifs)
- SKIC2 (SKI2 subunit of superkiller complex)
- SPAG7 (sperm associated antigen 7)
- TBC1D31 (TBC1 domain family member 31)
- TRIB1 (tribbles pseudokinase 1)
- ZNF10 (zinc finger protein 10)
- ZNF821 (zinc finger protein 821)
- ZNF862 (zinc finger protein 862)
